# ST8SIA6

Organism: Homo sapiens
Source: Harmonizome dataset LINCS L1000 CMAP CRISPR Knockout Consensus Signatures
Set type: gene perturbation
Association: gene-gene associations by differential expression of gene A following perturbation of gene B
Measurement: gene expression by L1000 assay

ST8 alpha-N-acetyl-neuraminide alpha-2,8-sialyltransferase 6. Sialic acid is a key determinate of oligosaccharide structures involved in cell-cell communication, cell-substrate interaction, adhesion, and protein targeting. ST8SIA6 belongs to a family of sialyltransferases (EC 2.4.99.8) that synthesize sialylglycoconjugates (Takashima et al., 2002 [PubMed 11980897]).[supplied by OMIM, Mar 2008] (NCBI Entrez Gene Database, 338596)

Increased expression (250):
GAPDH CXCL12 TNFSF10 LBH PTK2 ZBED2 ATF3 PTHLH IKBKE CMAHP CDH6 CXCL13 PADI2 CHEK2 WT1 WFDC2 PDZK1IP1 FEZ1 RARRES1 TRIM22 VCAM1 CD48 CYP1B1 TUBB2A FLT3
PCTP CXCL10 CLDN10 RBPMS GCA ANO10 IFITM1 PLAU SORL1 TMOD1 CDH3 MAL ARID4A PUF60 LGALS13 STK17A CTSC SLC4A1 IL32 IDO1 NLRP2 SERPINB9 LGALS3 TASP1 CSTA
DDIT4 DEPTOR EEF1D C1S DUSP22 C3 BAMBI BIRC3 EAF2 GATA6 CETN2 PLAGL1 CAVIN3 PSMB3 SVIL EGR3 IFI27 CORO1A CD200 LMCD1 ADGRE1 ST6GAL1 GALNT3 TLCD3A UCHL1
IL2RG XCL1 PITPNC1 RNF144A ATP5F1C MYO1C DUSP2 RPP40 KRT19 TFEC CAPG RUNX3 PTGER4 DHCR24 CCR7 CDH1 CD3D SLC17A3 RPS17 GMPR2 ANXA2P2 IFITM2 MUC16 MS4A1 CRABP1
SELENBP1 SLC34A2 OPTN ABCC4 RBKS PLAAT4 LY86 BBOX1 DEPP1 HOXD1 SLC22A4 APEX1 IFT52 MRPL19 ARHGAP26 PLAT PLCE1 COMMD8 THBS1 PLGRKT XPO7 TRMT2B SELL UGT2A3 ARMCX1
ARHGAP15 LTA4H HIKESHI LACTB2 PSMB9 EAPP PSME1 ELF3 RNF125 AKT3 GYPC PRKCQ RPS5 LGALS3BP LSP1 PARM1 DNAJB4 SLC15A2 AIM2 JPT1 GMPR CCL5 GMDS IL15 TSPAN7
EIF2D MB ANXA2 STAT1 LAPTM4B SH3GLB1 SALL2 SPART NIBAN1 COX15 SPTSSA ICAM2 GALNT6 STX6 DYNLT3 SCNN1A GPR137B GALNT14 KRCC1 CEACAM7 KRT13 CD74 H2AC6 NQO2 KRT15
PSMD10 PDGFRL PEX12 BIK CRYAB THBS2 MSMO1 ANKRD13C-DT MSLN RAB33A GDI2 FGFBP1 TRIM21 MSRB2 GPN1 GZMK TP53I3 LAT2 MATN2 SPARC OAT SAR1B ABCB1 MUC5B SERPINB1
DYRK4 SELENOW POLG2 MIPEP ERLIN2 TSC22D1 RPL36 SPIB NTAQ1 CD3E FGGY SLC26A3 NKG7 MICU2 GAS1 IDI1 CRELD2 HLA-F-AS1 SLC35A3 SIRT5 VWA5A H2AC25 RBM3 SCEL LMO2
LCN2 RTP4 WWOX HBB FUCA1 IRF4 ERGIC3 HTRA1 HSP90AB1 NPY1R IGFBP4 TCEA1 COX7A2L MS4A12 POPDC3 FZD6 IL1A ATP10D BNC2 RMDN1 COL14A1 DLK1 PHB2 CADM1 CXCL5

Decreased expression (250):
USP7, MAP7, SDC2, GNAS, S100P, LEF1, NEAT1, SLC38A1, PCDH9, PERP, GOLGA8A, KLF5, TXNIP, EFNB2, BRD2, NFATC3, BRD4, COLEC12, TWIST1, ZEB1, PTCH1, ABHD2, EXPH5, NBPF10, CHI3L1,
MAP3K5, ECM1, GJA1, CHST2, ZBTB38, ENC1, KIF5B, BASP1, PILRB, GRK2, TCF4, SLCO4A1, AZGP1, PSD3, PLPP3, PDGFRA, PDPK1, TMSB15A, CTSZ, CXADR, TIMP3, F13A1, DSP, G0S2, TDO2,
MTCL1, USP47, PFKL, TPD52, RC3H2, REEP1, CLEC2B, SRRM2, NAA15, ARHGEF12, SERPINB5, RGCC, LOX, PAX6, MECOM, SCUBE2, ID1, IRS2, ACSL1, LAMB1, INSR, LYPD3, BTBD3, SLIT2, MBD1,
CPM, EDNRA, EMP2, CDA, FERMT2, AGAP1, DUSP1, NADK, MSX1, PHACTR2, SPRY2, TSPAN5, CCL13, ITGAM, BAZ2A, CPS1, RHOBTB3, ANKRD11, RAB14, GLOD4, SLC39A6, NELL2, PKD1P1, ANGPT2, TMEM45A,
CFD, TBC1D9, DYNLL1, PCOLCE, SLC20A1, TMEM259, SCD5, ABCG1, CCR1, HMGCS2, IL13RA2, LUC7L, SH3GLB2, CCNL2, CLC, KMT5B, ATP1B3, NEFH, CALD1, CHPT1, FGFR3, SRSF10, MGAT4B, AHNAK, TENT4A,
ZNF586, SIM2, ZKSCAN1, FPR1, PUM1, TOP2B, RYBP, KANK1, PLA2G2A, SLC35D1, CKAP4, GNA11, CGA, SCGB2A2, ZDHHC11, CEP350, KRAS, SEMA6A, TENT5A, ZIC1, EIF4G1, ACADVL, ZNF91, SCARB2, PRKCSH,
COL6A2, COL6A1, FKBP5, SIDT2, FABP4, AQP3, ASAP2, FAM120A, PSCA, ATP2A3, POLR2D, OPHN1, NCOA3, APOD, PRPF8, DACH1, CUX1, WASL, ZCCHC2, GPM6A, NCOR2, TXLNA, MCM2, CEL, CEACAM6,
RUFY3, NPIPA1, CDV3, EIF6, SLBP, ALDH3A2, FASN, CBX6, MDM2, TSC22D2, F5, KLF3-AS1, SEPHS2, ZC3HAV1, DNMT1, SPINK1, PODXL, CDC42SE1, EIF5A, FOXF1, FOXF2, GOLIM4, RAG1, CCND1, ULK1,
MGLL, UBE2S, TAF15, DDX3X, EHBP1L1, ZNF331, SPIN1, BLNK, TULP4, KIF14, ITGBL1, LOXL2, AEBP1, DDAH1, MAF, PRRC2A, CPE, CAPN15, SNRPF, MRTFB, XIC, MRPS16, SMARCC2, IRS1, CLGN,
PDXDC1, MAGEA3, SRRT, NSMF, CUL3, ITGA6, LRRN3, TGOLN2, AMDHD2, ANXA10, STX1A, GSE1, ABCC1, DOCK9, S100A8, DUSP4, AKAP17A, MMP3, GRIA2, WSB1, CSRP2, SLC26A2, KLF9, RDX, BCAS1

Link: https://ncbi.nlm.nih.gov/gene/338596
